Gene list: CPC011 A549 24H-methotrexate-10.0
Species: Homo sapiens
Database: Enrichr library LINCS L1000 Chem Pert
Set type: genes differentially expressed after treatment with a drug or compound
Resource: https://clue.io/

Up-regulated or higher (40):
- ACO2 (aconitase 2)
- ACTL7A (actin like 7A)
- ADD3 (adducin 3)
- ADRA2A (adrenoceptor alpha 2A)
- AKR1C1 (aldo-keto reductase family 1 member C1)
- AKT3 (AKT serine/threonine kinase 3)
- AP1S1 (adaptor related protein complex 1 subunit sigma 1)
- ASCL1 (achaete-scute family bHLH transcription factor 1)
- ASMT (acetylserotonin O-methyltransferase)
- ATP2A3 (ATPase sarcoplasmic/endoplasmic reticulum Ca2+ transporting 3)
- ATP6AP2 (ATPase H+ transporting accessory protein 2)
- BBS4 (Bardet-Biedl syndrome 4)
- BEX4 (brain expressed X-linked 4)
- BIRC3 (baculoviral IAP repeat containing 3)
- BTF3 (basic transcription factor 3)
- C2CD2L (C2CD2 like)
- CASKIN2 (CASK interacting protein 2)
- CASP10 (caspase 10)
- CD4 (CD4 molecule)
- CD40 (CD40 molecule)
- CD47 (CD47 molecule)
- CDK1 (cyclin dependent kinase 1)
- CHUK (component of inhibitor of nuclear factor kappa B kinase complex)
- CLDN18 (claudin 18)
- CREB1 (cAMP responsive element binding protein 1)
- CRYZ (crystallin zeta)
- CST6 (cystatin E/M)
- DDX10 (DEAD-box helicase 10)
- GPATCH8 (G-patch domain containing 8)
- GREM2 (gremlin 2, DAN family BMP antagonist)
- ILRUN (inflammation and lipid regulator with UBA-like and NBR1-like domains)
- MISP (mitotic spindle positioning)
- NOSIP (nitric oxide synthase interacting protein)
- NR1H2 (nuclear receptor subfamily 1 group H member 2)
- RAB3GAP2 (RAB3 GTPase activating non-catalytic protein subunit 2)
- S100A13 (S100 calcium binding protein A13)
- SOX11 (SRY-box transcription factor 11)
- TATDN2 (TatD DNase domain containing 2)
- TSPAN6 (tetraspanin 6)
- UFM1 (ubiquitin fold modifier 1)

Down-regulated or lower (64):
ACO2, AOAH, AP1S1, ATRX, CCND2, CDC14A, CDC14B, CEP104, CEP290, CHCHD7, CHTOP, CIZ1, CLTA, DECR2, DEFB1, DNTTIP2, DTNB, DYSF, EIF4B, ELF5, ENTREP3, FAM234B, FNBP1, FNDC4, GAPDH,
GRIK1, HSPH1, HUNK, ID4, IL17RC, ITGA2B, KDM4B, KXD1, LAMB4, LPCAT4, LUM, MAP3K3, MELK, MTHFD2, NR2E3, NREP, OR10J1, OSM, OXCT1, PRPF18, PRUNE1, PTPRC, PVALB, RELB, RFC2,
TAPBPL, TBC1D1, TCF3, TG, TNIP1, TRAM2, TSPAN4, UCP3, ZNF783, ZNF79, ZNHIT2, ZNHIT3, ZNHIT6, ZSCAN12
